LJP006 HEPG2 24H-palbociclib-10
Homo sapiens, Enrichr library LINCS L1000 Chem Pert

Set type: genes differentially expressed after treatment with a drug or compound
Resource: https://clue.io/

Up-regulated or higher (42):
- NUPR1 (nuclear protein 1, transcriptional regulator)
- BHLHE41 (basic helix-loop-helix family member e41)
- GULP1 (GULP PTB domain containing engulfment adaptor 1)
- JAG1 (jagged canonical Notch ligand 1)
- COXFA4L2 (cytochrome c oxidase hypoxia associated subunit FA4L2)
- CTTN (cortactin)
- MAP1B (microtubule associated protein 1B)
- GPX2 (glutathione peroxidase 2)
- TSPAN31 (tetraspanin 31)
- MMP7 (matrix metallopeptidase 7)
- PLAAT3 (phospholipase A and acyltransferase 3)
- ANXA10 (annexin A10)
- CD24 (CD24 molecule)
- NREP (neuronal regeneration related protein)
- ATP1B1 (ATPase Na+/K+ transporting subunit beta 1)
- MME (membrane metalloendopeptidase)
- COX7A1 (cytochrome c oxidase subunit 7A1)
- SCNN1A (sodium channel epithelial 1 subunit alpha)
- TMEM45A (transmembrane protein 45A)
- PIK3R1 (phosphoinositide-3-kinase regulatory subunit 1)
- MMP12 (matrix metallopeptidase 12)
- STC1 (stanniocalcin 1)
- SPINT1 (serine peptidase inhibitor, Kunitz type 1)
- SULT1C2 (sulfotransferase family 1C member 2)
- SH3YL1 (SH3 and SYLF domain containing 1)
- COL11A1 (collagen type XI alpha 1 chain)
- LAMC2 (laminin subunit gamma 2)
- DST (dystonin)
- PRAME (PRAME nuclear receptor transcriptional regulator)
- PDZK1IP1 (PDZK1 interacting protein 1)
- CYFIP1 (cytoplasmic FMR1 interacting protein 1)
- CCND1 (cyclin D1)
- CTSE (cathepsin E)
- TFF1 (trefoil factor 1)
- KCNMA1 (potassium calcium-activated channel subfamily M alpha 1)
- RETREG1 (reticulophagy regulator 1)
- ACKR3 (atypical chemokine receptor 3)
- ADIRF (adipogenesis regulatory factor)
- S100P (S100 calcium binding protein P)
- ANXA4 (annexin A4)
- GSTA4 (glutathione S-transferase alpha 4)
- MGST3 (microsomal glutathione S-transferase 3)

Down-regulated or lower (96):
ARL6IP1 PLK1 FCER1A PXMP2 UBE2C FOXM1 RRM2 PRC1 YKT6 CENPF SORL1 MKI67 JCHAIN TOP2A FGFR4 NUTF2 NFIB CDC25B PRG2 LSM6 DLGAP5 GTSE1 RFC3 POLE2 DEPDC1
GABPB1 TUBA4A EZH2 ASPM NCAPG CCNB2 RPS11 CENPA SMC4 HMGB2 TPX2 IL13RA2 JADE2 NCAPH KPNA2 BIRC5 AURKA SPC25 CXCL12 KIF20A CLU H2AX HSPA8 CDC6 GINS2
NUSAP1 HPRT1 PBK MCM10 C6orf62 CDCA3 TYMS CDK1 FABP5 LIG1 EFEMP1 CLC GPR37 NEK2 CCNA2 CDC25A KIF23 KIF4A CIT MELK MCM4 LAMP3 PCLAF TRIP13 NDC80
SKP2 MMP9 MAD2L1 ESPL1 ITGAE STK17A SPAG5 AGPAT5 CDKN3 IGHM HMMR NCAPG2 TMPO DBF4 TMX1 TACC3 PTTG1 CDC20 LTF FEN1 CHEK2
